UBL7-AS1-ASO_G0247240_AD_06-DEGs
Homo sapiens, Enrichr library FANTOM6 lncRNA KD DEGs

Set type: genes differentially expressed after knockdown, knockout, mutation or overexpression of the named gene
Resource: https://fantom.gsc.riken.jp/6/

Down-regulated or lower (8):
ZNF75A, HPS4, ITGB3BP, FUNDC2, MAML2, UBL7-DT, ZNF506, FBXL4
